# CPC019 HT29 6H-vorinostat-10.0

Organism: Homo sapiens
Source: Enrichr library LINCS L1000 Chem Pert
Set type: genes differentially expressed after treatment with a drug or compound
Resource: https://clue.io/

Up-regulated or higher (223):
ACADL, ACTN2, ADAM20, ADH5, AGPAT1, AIRIM, AKAP1, AKAP10, AKR1C2, AKR1C3, ALAD, ALAS1, ALCAM, ALDH1B1, ALDH7A1, ALDOB, ANGEL2, ANGPTL2, ANGPTL4, ANKRA2, ANXA2, ANXA7, AP1G2, APAF1, APBA1,
APBB2, APIP, APOE, ARF3, ARHGAP28, ARIH1, ARL4C, ASAP3, ASCC3, ATAD2, ATP6V0E1, ATP6V1D, ATXN2L, AURKB, BABAM2, BAP1, BAX, BCL7C, BEST2, BIRC2, BMP10, BMP15, C10orf95, C11orf71, C1orf35,
C3orf36, C6orf120, C9ORF38, C9orf40, CA12, CA14, CA5BP1, CA6, CACNA1D, CACNA1F, CALCRL, CALM1, CAPN9, CASQ2, CAT, CBLL1, CCDC144A, CCDC59, CCKBR, CCNA1, CCNA2, CCND2, CD200, CD3E, CD8B,
CD93, CDKN2A, CDO1, CELSR3, CEP68, CEP72, CEP85, CFH, CGREF1, CHIT1, CHRDL1, CHRNA2, CLDN15, CLU, CMPK1, CNOT3, COL18A1, COL1A1, COL6A3, COPE, CORO1A, CPN2, CPNE3, CPNE6, CRH,
CRISP1, CTAG2, CTBP1, CTNNA1, CXCL10, CXCR6, CYP1A2, CYP51A1, DAPK1, DCLK1, DDX52, DECR2, DENR, DHRS12, DICER1, DKK3, DMTN, DNAH3, DNASE1L3, DNMT3L, DR1, DRD1, DSG2, DST, EDEM3,
EI24, EIF3A, ELK1, ELP4, EMG1, ENSA, EPHA3, EPOR, ESRRA, ETV2, EXOC7, EXOG, FAM182B, FAM90A1, FBXL14, FBXO24, FGF8, FIS1, FLJ11292, FOXC2, FOXN3, FOXO4, FRS2, FTH1, FZD9,
GAB2, GABBR1, GADD45A, GALC, GBE1, GHR, GNAI3, GNAQ, GNAS, GOLGA1, GRK6, GTF2H3, GTSE1, GULP1, H2AX, HERC6, HLA-F-AS1, HMOX2, HSPH1, IDH3B, IFT81, IGFBP1, IGHM, IKBKB, IRS1,
ISOC1, ITFG1, KCNAB1, KCNQ1, KIAA0753, KIT, KYAT3, LAMA3, MAP3K4, MELK, MIA2, MLLT11, MPIG6B, MTERF3, NOTCH1, NPTN, NPY, NSG2, P4HA2, PAGR1, PLPBP, PLS1, POGLUT2, PRCP, PRDX6,
PROS1, PRY, PTK2B, PTPN12, PTPRC, RELB, RETREG2, RIPOR1, SDHAF3, SLC75A1, STK10, STX1A, TAF7L, TEDC2, TJP1, TRIM2, TSC22D3, VCAM1, VWA7, ZNF451, ZNF586, ZNF593, ZNF91

Down-regulated or lower (132):
- HS3ST3A1 (heparan sulfate-glucosamine 3-sulfotransferase 3A1)
- GNG11 (G protein subunit gamma 11)
- FAM149B1 (family with sequence similarity 149 member B1)
- DDAH2 (DDAH family member 2, ADMA-independent)
- ANXA2P3 (annexin A2 pseudogene 3)
- GPR137 (G protein-coupled receptor 137)
- AASDHPPT (aminoadipate-semialdehyde dehydrogenase-phosphopantetheinyl transferase)
- BAHCC1 (BAH domain and coiled-coil containing 1)
- DNAH17 (dynein axonemal heavy chain 17)
- ATP6V1A (ATPase H+ transporting V1 subunit A)
- STAT5B (signal transducer and activator of transcription 5B)
- PPM1H (protein phosphatase, Mg2+/Mn2+ dependent 1H)
- AGK (acylglycerol kinase)
- ADSL (adenylosuccinate lyase)
- KCND3 (potassium voltage-gated channel subfamily D member 3)
- IFNA2 (interferon alpha 2)
- CSPG5 (chondroitin sulfate proteoglycan 5)
- AK4 (adenylate kinase 4)
- NUS1P3 (NUS1 pseudogene 3)
- LOC100170939
- CYB561 (cytochrome b561)
- HFE (homeostatic iron regulator)
- TRIO (trio Rho guanine nucleotide exchange factor)
- CDV3 (CDV3 homolog)
- SLF2 (SMC5/6 complex localization factor 2)
- ELK4 (ETS transcription factor ELK4)
- KRT4 (keratin 4)
- DAXX (death domain associated protein)
- AKR1C1 (aldo-keto reductase family 1 member C1)
- PSMD10 (proteasome 26S subunit, non-ATPase 10)
- ARHGAP44 (Rho GTPase activating protein 44)
- GAL (galanin and GMAP prepropeptide)
- DHX29 (DExH-box helicase 29)
- NOC2L (NOC2 like nucleolar associated transcriptional repressor)
- ATXN1 (ataxin 1)
- CD44 (CD44 molecule (IN blood group))
- MYO1F (myosin IF)
- ELAVL1 (ELAV like RNA binding protein 1)
- AVPI1 (arginine vasopressin induced 1)
- VPS72 (vacuolar protein sorting 72 homolog)
- DKK3 (dickkopf Wnt signaling pathway inhibitor 3)
- EIF4A1 (eukaryotic translation initiation factor 4A1)
- KCNA6 (potassium voltage-gated channel subfamily A member 6)
- GBX1 (gastrulation brain homeobox 1)
- UBE2L6 (ubiquitin conjugating enzyme E2 L6)
- NIPSNAP1 (nipsnap homolog 1)
- CDK5RAP3 (CDK5 regulatory subunit associated protein 3)
- GABRR2 (gamma-aminobutyric acid type A receptor subunit rho2)
- EPHA4 (EPH receptor A4)
- CHD3 (chromodomain helicase DNA binding protein 3)
- METTL4 (methyltransferase 4, N6-adenosine)
- CCNB2 (cyclin B2)
- DNAJC6 (DnaJ heat shock protein family (Hsp40) member C6)
- DIP2C (DIP2 acetate--CoA ligase C (putative))
- GDI2 (GDP dissociation inhibitor 2)
- FOXF1 (forkhead box F1)
- DEGS1 (delta 4-desaturase, sphingolipid 1)
- BRD3 (bromodomain containing 3)
- ACTR2 (actin related protein 2)
- FHL3 (four and a half LIM domains 3)
- LILRB3 (leukocyte immunoglobulin like receptor B3)
- PRDX6 (peroxiredoxin 6)
- DNAJC4 (DnaJ heat shock protein family (Hsp40) member C4)
- ARHGAP25 (Rho GTPase activating protein 25)
- RECK (reversion inducing cysteine rich protein with kazal motifs)
- EXOSC4 (exosome component 4)
- DSP (desmoplakin)
- CADM4 (cell adhesion molecule 4)
- HS6ST1 (heparan sulfate 6-O-sulfotransferase 1)
- CDC14A (cell division cycle 14A)
- FAM153A (family with sequence similarity 153 member A)
- ALX3 (ALX homeobox 3)
- AQP9 (aquaporin 9)
- CISD1 (CDGSH iron sulfur domain 1)
- CD6 (CD6 molecule)
- CROCC (ciliary rootlet coiled-coil, rootletin)
- HAVCR1 (hepatitis A virus cellular receptor 1)
- BMP4 (bone morphogenetic protein 4)
- KCNJ12 (potassium inwardly rectifying channel subfamily J member 12)
- EPO (erythropoietin)
- DPH5 (diphthamide biosynthesis 5)
- EYA2 (EYA transcriptional coactivator and phosphatase 2)
- OGT (O-linked N-acetylglucosamine (GlcNAc) transferase)
- KHDC4 (KH domain containing 4, pre-mRNA splicing factor)
- ASGR1 (asialoglycoprotein receptor 1)
- BECN1 (beclin 1)
- CASP3 (caspase 3)
- ACVR1 (activin A receptor type 1)
- CYP2A7P1 (cytochrome P450 family 2 subfamily A member 7 pseudogene 1)
- RPAP1 (RNA polymerase II associated protein 1)
- HRC (histidine rich calcium binding protein)
- RFX5 (regulatory factor X5)
- AUH (AU RNA binding methylglutaconyl-CoA hydratase)
- AGFG1 (ArfGAP with FG repeats 1)
- RAC2 (Rac family small GTPase 2)
- TUBB6 (tubulin beta 6 class V)
- NUSAP1 (nucleolar and spindle associated protein 1)
- PUM2 (pumilio RNA binding family member 2)
- CDC42EP2 (CDC42 effector protein 2)
- COX5B (cytochrome c oxidase subunit 5B)
- CEP57 (centrosomal protein 57)
- JMJD6 (jumonji domain containing 6, arginine demethylase and lysine hydroxylase)
- METRN (meteorin, glial cell differentiation regulator)
- USP7 (ubiquitin specific peptidase 7)
- LPGAT1 (lysophosphatidylglycerol acyltransferase 1)
- AKR7A3 (aldo-keto reductase family 7 member A3)
- FBXO42 (F-box protein 42)
- ACTR5 (actin related protein 5)
- FHL2 (four and a half LIM domains 2)
- H3C8 (H3 clustered histone 8)
- SMNDC1 (survival motor neuron domain containing 1)
- PCM1 (pericentriolar material 1)
- B3GALT1 (beta-1,3-galactosyltransferase 1)
- EXOSC2 (exosome component 2)
- CYTH1 (cytohesin 1)
- TMCO1 (transmembrane and coiled-coil domains 1)
- RERE (arginine-glutamic acid dipeptide repeats)
- CEP43 (centrosomal protein 43)
- CLIC3 (CLIC family member 3)
- BBIP1 (BBSome interacting protein 1)
- DTNA (dystrobrevin alpha)
- FGFR2 (fibroblast growth factor receptor 2)
- FXYD7 (FXYD domain containing ion transport regulator 7)
- CTNND1 (catenin delta 1)
- HR44
- OR7C1 (olfactory receptor family 7 subfamily C member 1)
- DDX3X (DEAD-box helicase 3 X-linked)
- NRP2 (neuropilin 2)
- PRR15L (proline rich 15 like)
- HILPDA (hypoxia inducible lipid droplet associated)
- FBN1 (fibrillin 1)
- DMAC2L (distal membrane arm assembly component 2 like)
